Set: CPC006 CL34 6H-chaetocin-0.08
Species: Homo sapiens
Database: Enrichr library LINCS L1000 Chem Pert
Set type: genes differentially expressed after treatment with a drug or compound
Resource: https://clue.io/

Up-regulated or higher (68):
MTERF3 DICER1 SMC1A CEP97 ARID4B TIPARP ACTB AHCYL2 DNAH3 CCR3 FZD2 ACAA2 BAZ2A DTL DNAJC9 ITGB3 CDC45 COQ8A AMZ2 CENPN GJB3 EP300 DLEC1 PNLIPRP2 C6orf62
ARFGAP1 KCNMA1 TWF2 OLFML2B HSP90B1 DDX17 DHFR SYNGR3 TIAM1 FN1 BHLHE40 GLRX ZNF329 ACSBG1 EPS15 WASHC3 POLD4 DUSP6 CD68 PTK2B ATP6V1C1 HSPH1 ALDOB BSPRY NR2F6
PATJ TSR3 RARB AICDA DDX19A CRELD2 NTRK2 ZNF586 ST3GAL6 RPA3 PHGDH HADHA ARID1A KANSL1L CHRD CACNA1G CACNA1H ADRA1A

Down-regulated or lower (64):
ACTL7A ADGRG1 AHR AMOT ANAPC5 AP3S2 APOA1 ARHGAP22 ATP2B3 BEX4 CACTIN CALM1 CBX8 CCDC40 CCHCR1 CLCA2 COPS7B COPS8 CTAGE11P CTNNA1 CTNNBIP1 CYB561 CYP2E1 CYP4F11 DDX28
DR1 DTNA GINS3 GNAT1 HAVCR1 HFE IQCH ITCH KCNA2 KIF3B LGR5 MRPL15 NPAS2 NPEPL1 NRG1 NRP1 NUBP2 PKLR PPID PPP1CA PRAF2 PRDM16 PTPN13 REEP4 RFX5
RPA1 SLC3A2 SMC3 SMNDC1 SOX11 TAF6 TNFRSF25 TOR1AIP1 TOX4 TRMT13 ZKSCAN4 ZNF10 ZNF821 ZNF83
